Organism: Homo sapiens
Source: Harmonizome dataset Tahoe Therapeutics Tahoe 100M Perturbation Atlas
Set type: drug perturbation
Association: gene-drug perturbation associations by differential expression of gene following drug perturbation
Measurement: gene expression by RNA-seq

Increased expression (100):
PDE10A, TRIO, COL6A3, FNDC3B, VCAN, NAV2, CADM1, FRMD4A, FTH1, MYH9, DST, EEF2, CD44, MYOF, IQCJ-SCHIP1, ABCA1, SOD2, IGFBP3, AKAP12, KCNMA1, GRIN2A, PLIN2, GBE1, SPTBN1, ZMIZ1,
FN1, MXI1, FMNL2, AGAP1, UGCG, HDAC9, SDK1, DCBLD2, ELL2, LRRFIP1, IMMP2L, MSN, LOXL2, CD109, ZNF292, ITGB1, CITED2, SLC41A2, CDH13, MAGI2, BNIP3, FLNA, USP9X, HUWE1, NAV1,
CCBE1, AKT3, TNS3, HIVEP2, COL8A1, RPS2, SPAG9, KLF7, ICAM1, PRELID2, RAD51B, RBMS3, EPAS1, NHS, MMP12, NAMPT, EGFR, UBA6, AFDN, STC2, ATP13A3, TGFBI, HELZ, NEDD4L, IL1RAPL1,
FRMPD4, AFF3, LAMP2, C3, BACE2, TMEM178B, FLNB, SYNJ2, ITPR3, FHIP1A, TRAM2, ITGA3, PSD3, LOX, LPP, PPARD, SEPTIN9, WDFY1, FNIP1, RND3, RNF213, NDRG1, RUNX1, JMJD1C, ETS1

Decreased expression (100):
GAPDH, TMSB10, MT2A, TPT1, VIM, RPS6, HLA-B, PTMA, FTL, RPS24, RPL36A, RPS23, RPL32, RPLP2, RPL19, RPS13, RPLP1, SPARC, RPS21, TXNIP, DEK, IER3, HSPA5, RPS19, HSP90B1,
RPS8, NUCKS1, MARCKS, RPL7A, PNRC1, RPL35A, COL1A1, EIF1, RPL36, RPS10, RPL11, S100A9, AHNAK, RPS15, RPL12, SDC4, SLC25A5, RPS3, RPL8, LOC112694756, RPL35, EGR1, RPS27A, VDAC1, EIF4A1,
ANKHD1, RPL38, IFITM3, RPS25, RPS5, RPS11, RBMX, RPL9, ASTN2, RPL31, RPL28, HNRNPH1, WSB1, TXNRD1, ASH1L, RPS16, LMNA, H3-3B, WASF2, RPS4X, RPL23, RPL34, RPL5, CAVIN1, KDM3A,
FUS, UBC, RPL26, RPS14, HDLBP, RPS29, CCNI, P4HA2, DIAPH3, RPLP0, GLIS3, P4HA1, RPL13A, CDK12, SF3B2, KMT2A, UBE2B, BICC1, THOC2, RRBP1, NAP1L1, RPL37, HDAC8, NAP1L4, SERPINE1

Gene set: Pexidartinib (hydrochloride)_SNU-423
Pexidartinib (hydrochloride) perturbation in SNU-423 cell line (Tahoe Therapeutics)
